Organism: Mus musculus
Source: Enrichr library RNAseq Automatic GEO Signatures Mouse
Set type: genes differentially expressed between conditions of a GEO RNA-seq study

Up-regulated or higher (250):
Gjb2, Gm14760, Zmynd11, Nudt9, Psd3, Tshz3, Brd10, Pfdn5, Phldb2, Rps27a, Arl1, Sugt1, Gm10053, Mfap1b, Cyp2j9, Meis2, Tpt1, Gnptab, Calr, Sod1, Gm15789, Rpl8, Cox6b1, Vti1b, Rpl23a,
mt-Co3, Ppp2cb, Ift81, Idh1, Sparcl1, Ddx1, Gm9006, Mllt11, Dpp10, Arpc3, Tctn3, Smc1a, Usp7, Ndufs5, Dynlt1b, Kif13a, Plekhg3, mt-Co1, Pak1, Hsdl2, Fstl1, Gprasp1, Slc6a2, Oxr1, Kif5c,
Erbb3, Tjp2, Ldb2, Eif4g3, Anks1b, Dnajc8, Dnajc7, Dlg2, Tmem181a, Ubb-ps, Usp29, Rps27, Rpl4, Kcnq5, Zfp612, Sowahb, Ncapd2, Dync1li2, Rabep1, Fth1, Arhgap36, Srsf5, Gm21663, Zfp90, Rpl14,
Slu7, Exph5, Rpl35, Pmvk, Ppp2r2a, Hmgcs1, Ola1, Kif21a, Slc8a1, Gm13394, Dst, Septin4, mt-Nd1, Set, Unc13c, mt-Cytb, Kif5a, Golgb1, Sh3gl3, Gm10241, Nap1l5, Nrarp, Msmo1, Cpeb2, Srp72,
Stmn1, Naca, Klf6, Pls1, Spic, Gm2223, Stip1, Rps24, Enpp1, Prrc2c, Zfp1, Rrbp1, Dzank1, Zfp941, Cdr1, Stmn4, Pclo, Nefh, Hdhd2, Camk2n1, Pcsk1, Clip1, Dusp26, Map1b, Foxp1,
Pigg, Fbxw7, Hdac9, RP23-145I16.3, Tasp1, Trim25, Shtn1, Slc17a6, Mrps15, Zfp277, Pi16, Myl12b, Prxl2a, Fgf23, Gm16485, Cmpk2, Rps17, Tmem254, Nudt4, mt-Nd3, Cfap91, Aptx, Efemp1, Znhit6, Col12a1,
Cfap52, Tead2, Kdr, Klc1, Rimbp2, Srp68, Eef1g, Fabp7, Ntm, Mdp1, Jakmip2, Sv2b, Uqcrb, Nefm, Etv6, Omg, Ik, Ca10, Myo5a, Ndufb10, Hspd1, Psmd7, Nt5c3, Stmn2, Akap9,
Cobl, Gnas, Rfc1, Catspere2, Apod, Rpl31, Prkci, Gm11444, Hnrnph3, Ppp1ccb, Dlg1, Pde4b, Hint1, Rtraf, Cep19, Ldlr, Gria4, Cyp2j12, Sf3b2, Srp54a, Atp5po, Rps21, Sgtb, Sytl2, Gm42791,
Scg3, Gm16181, Gm21698, Bod1l, Arglu1, Ccdc124, Tyw3, Ndufb3, Basp1, Gap43, Rims2, Rps3a1, Ctsl, Id2, Chgb, Mapk10, Macf1, Eapp, Vtn, Ccpg1, Sptbn1, Pithd1, Rnf227, Gorasp2, Rpl6,
Reep5, Ube2l3, Nlrp12, Hsph1, Elavl4, Ube2b, Gm38356, Cdadc1, Kctd9, Sycp1, Cfap20, Ankrd26, Bex2, Gtpbp10, Golga4, Tigar, Ptprk, Thrap3, Zfp36l2, Nudc, Ncam2, Syt9, Tlcd4, Armcx4, Ttl

Down-regulated or lower (250):
3110053B16Rik, 9130213A22Rik, 9430015G10Rik, Acss3, Adamts20, Adgrb2, Adra1d, Agrn, Alyreffm1, Ap1s3, Arf3, Arf5, Arhgap39, Arl4d, Arpc4, Atf6b, Bambi, BC089491, Bmp8b, Bpifb9b, C1ql3, C2cd4d, C3ar1, Cabp7, Cacna1h,
Cacng8, Camk2a, Camk2b, Card9, Ccbe1, Ccdc74a, Ccl21a, Ccl5, Cd160, Cd200r3, Cd38, Cd53, Cdh3, Celf3, Cenpp, Cers1, Ces1f, Chadl, Chst3, Cited2, Cnih2, Commd3, Cplx2, Crlf1, Crtc1,
Crtc3, Csprs, Cyp2j5, Dagla, Dapk1, Ddi2, Dennd4b, Dgkz, Disp3, Dnah9, Dok7, Dph2, Dtx2, Dtx3, Dusp4, Dusp7, Eif6, Elf4, Elfn2, Elmo3, Emc10, Epha2, Ercc2, Faah, Fam163b,
Fam171a2, Fastk, Fbxl16, Fkbp8, Foxk1, Frrs1, Galnt17, Gcm1, Gcnt3, Ggt7, Glis3, GM11027, Gm11225, Gm12341, Gm14382, Gm15074, Gm15575, Gm15665, GM17604, Gm17970, Gm19065, Gm19203, Gm21742, GM21830, Gm29216,
Gm4034, GM42641, Gm5316, Gm5384, Gm5559, Gm5590, Gm6644, Gm7367, Gm8818, Gm9403, Gm9843, Gpr25, Gpr37, Grem1, Grip2, Grm2, Gtpbp1, Guca1b, H2ac19, H2bc23, H3c7, H4c14, Hapln1, Ppox, Hmx2,
Hrc, I830077J02Rik, Igfbp4, Insrr, Ipo13, Iqsec2, Itpka, Jchain, Jpt1, Kbtbd4, Kcnab2, Kcng2, Kcnj11, Kdm4b, Khdc3, Klf13, Klk13, Ksr1, Laptm5, Lefty1, Lime1, Lingo3, Lratd1, Lurap1l, Mansc1,
Map1s, Mast3, Med25, Mlph, Mpdu1, Mrpl14, Mtch1, Mtmr12, Mul1, Myh8, Mylk4, Nanos2, NAT6, Ncdn, Ncln, Neurod2, Nfkbia, Nphp4, Npnt, Nr1h3, Ntmt1, Numbl, Olfml2b, Orai2, P4ha2,
Pelp1, Pgbd5, Phxr4, Pitpnm2, Plekhg5, Plp2, Porcn, Ppp1r16a, Pkd1, Prss30, Psd, Psg25, Ptms, Pycr1, Rasl10b, Rbm12, Ren1, Rgs14, Rhbdl1, Rhno1, Rhob, Rogdi, Rpl10a, Rpl23a-ps3, Rpl37rt,
Rpusd3, Rtn4r, Samd1, Sar1b, Sbf1, Sema5a, Serpina10, Serpine1, Sf3b4, Shisa3, Sidt1, Siglecf, Sipa1l3, Slc12a9, Slc24a4, Slc25a42, Slc2a9, Slc44a2, Slc52a2, Slc8a2, Slit1, Snx17, Spsb1, Sstr4, Susd6,
Syvn1, Tbkbp1, Tex51, Tfap2a, Tgfbr3l, Th, Tjap1, Tle1, Tmem119, Tmem161a, Tomm6, Trmt1, Tspan7, Ttyh3, Tyk2, Usp17la, Wfdc12, Wipf3, Yipf3, Zfp457, Zfp758, Zfp991, Zfp992, Zfta, Znf41-ps

Set: Learned Helplessness Synapse Related GSE102965 3
Study: GSE102965
